BRD-K83189379
Homo sapiens, Harmonizome dataset LINCS L1000 CMAP Chemical Perturbation Consensus Signatures

Set type: small molecule perturbation
Association: gene-small molecule associations by differential expression of gene following small molecule perturbation
Measurement: gene expression by L1000 assay

Increased expression (252):
PUM1 LGR5 ZNF280A ASPH MBD4 RRAGA GPSM3 NIT1 NCAPD2 HDAC2 DCTN2 DLG3 GABRB1 CWC25 MMP16 DGKG EZH2 TMEM248 COX8A HMGN1 CLEC4M NPHP4 KIDINS220 CTSB GSDMB
ATP1B1 ALDH9A1 LYST SLC20A2 COLEC10 CCS GGA2 NAXD ATAT1 TPD52L1 KDM5B GGA3 WASF2 IL33 TUT4 BUB1B REPIN1 IL23A ARNT2 PRUNE1 LPAR2 TNC GRIA2 HDHD5 CYLC1
SLC26A10P FLRT1 TMEM255A SON NUP205 KAT6A PTPRF SLITRK2 DENND4C ACO1 MED1 PACRG NECAP2 MIR9-1HG ZNF274 OLIG2 SLC35A1 EFHC2 RAC2 CTLA4 LHFPL2 PIEZO1 TOX3 ESPL1 MYO6
PSMD3 ATP6V1F NAA11 ATP4B ZNF75D NINL ZNF74 USP16 TSPOAP1 MPHOSPH6 CHERP PCID2 SLC25A36 TDRD12 CRKL COMT ZNF507 SCUBE3 PRCP USP47 FUT9 LRRC14 NDUFB2 MFSD1 PI4KA
HIPK2 GABBR1 ZSWIM8 PEX11A SCAMP1 ENTREP3 CSTB CCT2 UCP1 CPT1A DNMT1 DHX38 PIK3R3 NBPF10 CUL4B EXT2 TJP1 STX4 ANKRD17 INPP1 LUC7L KCNN3 FARP1 NT5E TCN2
GPNMB RPS19 GALNT11 GSE1 RAF1 NOTCH4 ACAP2 SOSTDC1 VPS39 ZBTB5 IFNA10 MSTN VPS35L TMEM132A ATP4A CLK2 COPB2 NXF2 MYO10 TCIRG1 CALCOCO2 ST13 PRAME RNF114 DPP3
DHX32 IGF2R ARL2BP BTN2A2 ACADVL TGDS BECN1 SDCBP EIF4H ST8SIA1 SLC16A4 STIM1 DDX23 PIAS3 LPXN KLRC3 S100B TCF12 SPG7 SLC25A5 M6PR PEX1 HAUS5 ZHX3 KCNN2
TNPO3 RPS6KB1 EEF1AKMT3 ICMT MATCAP2 RPA2 CDK5 HOXD11 ARCN1 TMEM231 PKD1 PGM1 TCF20 USH1C PHEX DRC9 UBAP2L JAK1 HNRNPF GPRIN2 SRRM1 SNF8 TMEM43 BMX C14orf132
SKAP1 MPO PSMD11 HIP1R CHIA PHKA1 CABIN1 DRD5 IKBKB FAM149A ELANE TMEM134 LRP5 NCAM1 TSC2 PLAAT1 TOP3B MPC2 KLRG1 LRRC59 PRTN3 BTN2A1 INPPL1 LTF TAF7
CDK20 ZNF227 PLEKHB1 GABPA MXI1 STARD3 LRP5L OTUB1 ADAM9 CD59 HDAC1 PNMA8A PATJ C22orf46P RABEP1 ZNF671 CHCHD2 DPY19L2P2 MLXIP SERP1 RPRM ZNF814 BMP7 TIMP4 GCC1
APP IFNA14

Decreased expression (235):
NUP93, SLC66A2, SLC68A1, IBA57, UPK3A, RDH14, EBNA1BP2, TTC27, SIRT5, GPR32, TNNT3, WDR43, SPIDR, ST7L, BABAM2, NEUROG1, AFP, ACOT8, MRPL52, MBL1P, AREL1, TNFSF4, PNPO, ERAP1, PPEF1,
ZMAT4, PSMC3IP, PDGFA, FGF21, GAS2, ALDH1A3, ATP1A3, OR10H1, MTRR, RPH3A, LRRC20, BST2, ACADL, KCNQ2, DDC, RAB33B, FTO, TTPA, HEYL, GLP1R, ACSM1, MLH3, TNNI2, SMYD2, PSORS1C1,
CHPF, SNCA, SLC25A32, FER, ANGEL2, GFOD1, DDN, NAT8B, LYPD1, EPYC, PI3, NEURL1, BAIAP2, MCMBP, CSF3, ADGRE3, LGALS3BP, GRPR, SCNN1D, CACNA1S, P3H4, RBFOX1, PRKCG, VSX1, NOS2,
MCUR1, SLC1A7, NAT1, HUNK, OXT, HMGCS2, KHDRBS3, HOXA7, INSL3, PSORS1C2, POMT2, SLITRK5, ACKR3, ALDH7A1, DRD4, MBD1, P2RX3, ARB2A, POLA1, NMRK2, CHD1, AGMAT, SACS, COL5A1, ART4,
BLK, FARS2, APOLD1, NDUFS6, LILRA1, ZBTB24, SMAD3, EGR1, DUX4L8, SULT1C2, ASAP2, GTF3A, KCMF1, DDX4, TNNC2, KCNK15, XRCC4, PTGER1, FGL2, SERPINC1, LAMC3, RUNX1, SPINT1, COX16, PTPN21,
FBXW2, USP46, USP32, CCDC85C, SRPX2, SHLD2, KANK3, DPP4, GPC3, CCDC69, CCN5, MMD, EDIL3, MSLN, KCNJ9, KCNB2, SLC27A2, RMDN1, DKK1, PLXNC1, POLR3G, NHP2, CHST15, BRSK2, ACTL7B,
TSLIG3A, FOXD2, PYGM, DACT1, HOXD12, CLDN11, MYF6, REEP4, CCIN, PRPS2, LMX1B, NGRN, RHOBTB1, UROS, ASGR1, CAVIN3, DDRGK1, SMC5, FKBP1B, ETNK2, PFAS, OR2H1, ANKRD1, TYRP1, TIPIN,
TRIM29, GCFC2, HACL2, PRM1, F11R, PDLIM1, SMYD5, MYH1, APOA1, GPALPP1, BCAT2, FOXRED2, SLC17A4, BATF3, CAPRIN2, FOXN3, PAH, AMBP, SEH1L, PLA2G2E, CDKN2B, TNNI1, HOXA5, SURF2, CABP5,
TRIM37, DRG2, OR7A10, GALNT6, NOP14, IFNA2, JPH3, ERVMER34-1, GID4, ATP1B4, MYH6, FANCA, PRR4, CRYBB3, KCNJ1, GOLT1B, HTR1B, ACTN3, CALY, RAB40AL, HOXD1, DDA1, SYNPO2L, TM2D3, PEX10,
APOBEC2, NPR3, AIMP2, SCN1B, CRHR2, TAGLN, VPREB1, PNPLA4, POU3F3, HYI
